Organism: Homo sapiens
Source: Harmonizome dataset Tahoe Therapeutics Tahoe 100M Perturbation Atlas
Set type: drug perturbation
Association: gene-drug perturbation associations by differential expression of gene following drug perturbation
Measurement: gene expression by RNA-seq

Increased expression (100):
ROBO2 HSP90AA1 GAPDH PLOD2 ENO1 NQO1 ASPH NRG1 STC1 SAMD4A FMNL2 COXFA4L3 SF3B2 ERBIN PKM VDAC1 CALU MAP1B ARHGAP29 EIF5B PDS5A CALM1 HSPD1 ITSN2 TOP2A
FLNB CD55 HSP90AB1 PSD3 PYGL AVL9 SCD PTPRJ TPM3 PTGES3 ITGA6 KIAA0319 ITPRID2 TAF15 FN1 ATP2B1 RPL31 PA2G4 PACS1 XPO1 ATXN1 SRGAP1 FGD4 IQGAP1 B2M
RBPJ IGF2BP2 S100A10 HMGA1 RAI1 BIRC6 RHBDD1 IRAK2 PABPC1 IGFBP1 STAG2 BAZ2B ATAD2B CEP350 ERH RPS6KA5 MINDY2 NBEAL1 MLLT10 CANX ZEB1 CUX1 R3HDM1 FDPS BZW1
CARD16 RNF213 SMAD3 PPP3CA HADHA SIPA1L3 HEATR5A PURA CD9 HMGA2 ARID1A ZNF451 APLP2 ACTR2 BTG1 ZMYM2 STAU1 FEZ2 ARFGEF1 LRRFIP1 PFDN1 CDCP1 ANXA4 KCNMA1 ZC3H6

Decreased expression (100):
PM20D1, GRAMD1B, TFPI2, ZFAND3, THSD4, RBM39, VIM, ANKRD11, ARIH1, HSPA5, PDE4D, FTH1, DSCAM, EGR1, HNRNPC, MCL1, SLC7A11, EIF3H, HSP90B1, EXT1, RPL23, LOC102724023, NAMPT, DENND4A, MKLN1,
IGF2, SEMA3C, HNRNPA2B1, DDX5, PITPNC1, PTK2, TPD52, POLR2A, RLF, PTP4A1, CDKAL1, OSBPL9, GNB1, SLC38A2, VEZT, SVIL, RBM25, RPS19, RPS2, MT2A, OSMR, PSMD14, SMOC1, NCOA7, KYNU,
AP2B1, EWSR1, CCNL1, RPLP2, YBX3, KHDC4, FAM107B, YWHAE, DOCK4, CSNK1A1, RPL36A, ADGRG6, PNN, WDR43, ABL2, FBXO11, RPS12, SIK3, RAB7A, SPRED2, CYP24A1, NOP58, TOP1, ZNF804A, DHX15,
GOLGA4, IFRD1, PNISR, FNDC3B, TMSB10, RPLP1, KCMF1, CNOT1, PUM1, PPP4R3A, WWOX, STRN3, IER2, SMURF2, TMEM87A, MAP4K5, IST1, RPL36, CRY1, MGAT5, BHLHE40, MED13, RIOK3, RPL17-C18orf32, AGO2

Gene set: Neratinib_NCI-H2030
Neratinib perturbation in NCI-H2030 cell line (Tahoe Therapeutics)
